Organism: Homo sapiens
Source: Harmonizome dataset DeepCoverMOA Drug Mechanisms of Action
Set type: drug perturbation
Association: gene-small molecule associations by differential expression of gene following small molecule perturbation
Measurement: protein expression by mass spectrometry

High expression (98):
- COL1A1 (collagen type I alpha 1 chain)
- JPT1 (Jupiter microtubule associated homolog 1)
- HLA-F (major histocompatibility complex, class I, F)
- COMMD8 (COMM domain containing 8)
- COA4 (cytochrome c oxidase assembly factor 4 homolog)
- CDX2 (caudal type homeobox 2)
- DBI (diazepam binding inhibitor, acyl-CoA binding protein)
- SYN1 (synapsin I)
- LTAP1 (lipid transport auxiliary protein 1)
- SMTN (smoothelin)
- C9orf40 (chromosome 9 open reading frame 40)
- XBP1 (X-box binding protein 1)
- CFAP54 (cilia and flagella associated protein 54)
- BAG4 (BAG cochaperone 4)
- POLE4 (DNA polymerase epsilon 4, accessory subunit)
- TNFRSF21 (TNF receptor superfamily member 21)
- TENT5A (terminal nucleotidyltransferase 5A)
- PFDN6 (prefoldin subunit 6)
- LYST (lysosomal trafficking regulator)
- MED29 (mediator complex subunit 29)
- DNPH1 (2'-deoxynucleoside 5'-phosphate N-hydrolase 1)
- TIMM10 (translocase of inner mitochondrial membrane 10)
- DNAH6 (dynein axonemal heavy chain 6)
- DOCK11 (dedicator of cytokinesis 11)
- USP18 (ubiquitin specific peptidase 18)
- NDUFAB1 (NADH:ubiquinone oxidoreductase subunit AB1)
- DCLRE1A (DNA cross-link repair 1A)
- TIMM8A (translocase of inner mitochondrial membrane 8A)
- ATP5PF (ATP synthase peripheral stalk subunit F6)
- TPM2 (tropomyosin 2)
- CYP1A1 (cytochrome P450 family 1 subfamily A member 1)
- MCTS2 (MCTS family member 2)
- CYB5A (cytochrome b5 type A)
- BOLA1 (bolA family member 1)
- RASSF3 (Ras association domain family member 3)
- TOR1AIP2 (torsin 1A interacting protein 2)
- ERH (ERH mRNA splicing and mitosis factor)
- CLASRP (CLK4 associating serine/arginine rich protein)
- BLOC1S4 (biogenesis of lysosomal organelles complex 1 subunit 4)
- SHLD2 (shieldin complex subunit 2)
- NABP2 (nucleic acid binding protein 2)
- SUMO1 (small ubiquitin like modifier 1)
- XTBD1 (XRN2 binding domain containing 1)
- ZDHHC12 (zDHHC palmitoyltransferase 12)
- RPS26 (ribosomal protein S26)
- MED26 (mediator complex subunit 26)
- FARP1 (FERM, ARH/RhoGEF and pleckstrin domain protein 1)
- NDUFA3 (NADH:ubiquinone oxidoreductase subunit A3)
- PEA15 (proliferation and apoptosis adaptor protein 15)
- UQCC6 (ubiquinol-cytochrome c reductase complex assembly factor 6)
- MED8 (mediator complex subunit 8)
- TRIAP1 (TP53 regulated inhibitor of apoptosis 1)
- ATP5F1D (ATP synthase F1 subunit delta)
- ARHGAP22 (Rho GTPase activating protein 22)
- CRCP (CGRP receptor component)
- REX1BD (required for excision 1-B domain containing)
- CMSS1 (cms1 ribosomal small subunit homolog)
- RPE (ribulose-5-phosphate-3-epimerase)
- TRIB3 (tribbles pseudokinase 3)
- KIAA0513 (KIAA0513)
- RYBP (RING1 and YY1 binding protein)
- OBSL1 (obscurin like cytoskeletal adaptor 1)
- SLC3A2 (solute carrier family 3 member 2)
- MLF1 (myeloid leukemia factor 1)
- RNF17 (ring finger protein 17)
- C19orf25 (chromosome 19 open reading frame 25)
- IKZF5 (IKAROS family zinc finger 5)
- SUMO2 (small ubiquitin like modifier 2)
- ZNF669 (zinc finger protein 669)
- LYSMD2 (LysM domain containing 2)
- TMSB10 (thymosin beta 10)
- PTMA (prothymosin alpha)
- CLNS1A (chloride nucleotide-sensitive channel 1A)
- ABTB2 (ankyrin repeat and BTB domain containing 2)
- RNF13 (ring finger protein 13)
- RASSF1 (Ras association domain family member 1)
- DPP4 (dipeptidyl peptidase 4)
- POLR1H (RNA polymerase I subunit H)
- AEN (apoptosis enhancing nuclease)
- ELOC (elongin C)
- NEMP2 (nuclear envelope integral membrane protein 2)
- ANAPC16 (anaphase promoting complex subunit 16)
- BANF1 (barrier to autointegration nuclear assembly factor 1)
- FYTTD1 (forty-two-three domain containing 1)
- ACTL8 (actin like 8)
- AP5S1 (adaptor related protein complex 5 subunit sigma 1)
- SLC4A11 (solute carrier family 4 member 11)
- TPM3 (tropomyosin 3)
- PDE9A (phosphodiesterase 9A)
- DCTPP1 (dCTP pyrophosphatase 1)
- ARSK (arylsulfatase family member K)
- PRRG1 (proline rich and Gla domain 1)
- EIF4EBP2 (eukaryotic translation initiation factor 4E binding protein 2)
- CFAP97 (cilia and flagella associated protein 97)
- GLCCI1 (glucocorticoid induced 1)
- ANKRD36C (ankyrin repeat domain 36C)
- RPGR (retinitis pigmentosa GTPase regulator)
- RNF145 (ring finger protein 145)

Low expression (100):
ALPK3 ESPN KMT2C KLHL23 PIP MCOLN2 AZGP1 FSTL3 AASDH TNFSF9 CCDC73 ZDHHC8 PHLDB3 SLC30A3 VAMP8 ZNF91 SEMA3B CSNK1G3 KLF2 IFIT3 ACTBL2 TICAM1 KPNA5 PLEKHB1 INPP5E
RASA4 FAAP24 CCDC28A PLEKHA3 ZNF775 ADIRF DOCK3 TPPP FGB SPEG ZNF263 FN1 ELOVL6 ITGAM EIF5A2 SRD5A3 HECW2 ZER1 MT1F PPP1R15A HSPA8 BOK D2HGDH AKAP6 BHLHA15
RCOR1 CCDC77 SENP2 MYOM3 TRMO B4GAT1 ITPRIPL2 LAMA3 TTC3 PBX3 CCDC167 CCDC90B PCBD2 ADAMTS14 SLC25A39 INHBA DTD2 COL11A1 TTYH3 CDKN1A NOTCH3 C12orf60 RAB30 ABTB1 HMCN1
TRIM39 GSTM5 COL2A1 TIMP2 PEMT KMT2B BMPR1B NAA80 FAN1 PSMB10 RNF126 DTNA RNASEL VMA12 SLC35B3 ZNF672 DCBLD1 CAPN15 EPB41L1 GGT1 LANCL3 RNF111 SLC39A4 PUS10 ACTB

Gene set: Indapamide
Link: https://pubchem.ncbi.nlm.nih.gov/compound/3702
